Gene set: BRD-A70155556_NP-001236_MCF7_24.0_h_40.0_um
Species: Homo sapiens
Database: Harmonizome dataset LINCS L1000 CMAP Signatures of Differentially Expressed Genes for Small Molecules
Set type: small molecule perturbation
Association: gene-small molecule associations by differential expression of gene following small molecule perturbation
Measurement: gene expression by L1000 assay

Increased expression (117):
CRIP1 DDR1 MSMO1 LYPD3 LSS PRSS8 DUSP1 WDR13 APOD H3C10 PEG10 BTG2 CSTA SELENBP1 TGM2 CELSR1 NME3 H2BC8 JUND SERPINA3 HSPA1A RAP1GAP PSAP VAMP1 EPB41L3
DNAJC12 SCGB1D2 LAMA3 TXNIP TBC1D9 AQP3 PBXIP1 NUPR1 PPOX TPD52L1 CRABP2 DDIT4 RTN2 WFDC2 RTN1 ALDOC SLC39A6 H2BC12L SAT1 PLPP2 AQP1 BLVRA TUBA1A PPP2R5A DIPK1A
SQLE PLA2G4A TIPARP H2BC21 CA12 MAGED2 MLPH IER3 RNASE1 CRIP2 IGL NPY1R ARHGEF3 MVP BCAM GSN SGK1 OSBPL10 ARNT2 TNFRSF21 TCTA TYMP IGFBP2 MAGEA6 MTSS1
ST6GALNAC2 MAGEA3 H1-2 AZGP1 AMIGO2 INSIG1 KRT14 CDK19 CLCA2 SPON2 CPB1 KDM4B CYP1B1 TACSTD2 FXYD3 IRF6 H2BC5 EXT1 PSD3 CDKN1A LDOC1 NCF2 SCGB2A2 JCHAIN BTG1
SEMA3C H2AC6 CTNND1 1060P11.3 AREG ELAPOR1 ACADVL VCAN CYP2B7P TSC22D3 POSTN TSC22D1 AHNAK JUP DMXL2 PIK3CA MAN1A1

Decreased expression (77):
PDGFA BRCA1 CHEK2 LYZ MCM3 MAD2L1 DNMT3B MSH6 PRDX4 CDC25A CDC6 CDKN3 MCM5 MCM6 GALNT12 TRIP13 TIPIN ODC1 FAR2 DHFR AURKB PRIM1 SNRPD1 BLM HERC5
ATAD2 MCM4 EIF2S1 RPL39L SMC4 FABP7 LMO4 GINS1 DTL TMEM38B BAG2 CENPN TSPAN3 SEH1L CCNE2 FEN1 CCNA2 PLK1 GGH RANBP1 VRK1 CEP57 IKZF1 F2RL1 LSM6
AGT DCK POLE2 NCAPD3 TMEM126B MCM10 PHLDA1 MATN2 CDC45 TFAM BIRC5 TMX1 PAICS GINS2 CDK1 ITM2A PDSS1 DLGAP5 PFN2 UBE2C CTNNAL1 EMG1 H4C3 GMDS SIVA1
CXCL8 AKAP7
